Gene list: AA-07-FZ97_10uM
Species: Homo sapiens
Database: Harmonizome dataset NIBR DRUG-seq U2OS MoA Box Gene Expression Profiles
Description: Dose=10uM, Calcitriol, CYP27B1 metabolite targeting VDR, CYP27B1 (Novartis, 5280453)
Link: https://pubchem.ncbi.nlm.nih.gov/compound/5280453
Set type: drug perturbation
Association: gene-drug perturbation associations by differential expression of gene following drug perturbation
Measurement: gene expression by RNA-seq

Increased expression (5):
- CYP24A1 (cytochrome P450 family 24 subfamily A member 1)
- EIF4EBP1 (eukaryotic translation initiation factor 4E binding protein 1)
- RPL15 (ribosomal protein L15)
- DDIT4 (DNA damage inducible transcript 4)
- RPL18A (ribosomal protein L18a)

Decreased expression (1):
- MYL6 (myosin light chain 6)
